Gene list: LJP006 A375 24H-torin-1-10
Species: Homo sapiens
Database: Enrichr library LINCS L1000 Chem Pert
Set type: genes differentially expressed after treatment with a drug or compound
Resource: https://clue.io/

Up-regulated or higher (159):
AKAP17A, ALG13, ANKRD10, ARFGEF2, ARHGEF2, ASNS, ATF4, AVPI1, BACE2, CADM1, CANX, CAPN3, CAPRIN2, CBLB, CCNB1IP1, CCPG1, CD44, CD55, CDK5RAP3, CEBPB, CELF2, CLGN, COL10A1, COL14A1, COMP,
CSGALNACT2, CSNK2A2, CST1, CTH, CTSK, DCLK1, DDIT3, DNAJB2, DNAJB9, DSC1, DUSP10, DYRK3, EIF2D, EIF4B, ENOSF1, ETV1, FHL2, FLG, FNTA, GARS1, GATAD1, GDF15, GOLGA8A, GOLGA8B, GPM6B,
GRB7, GREM1, GUSBP3, HDAC9, HEXA, HLA-DQA1, HMGA1, HMOX1, HNRNPD, HNRNPDL, HSPBAP1, IDE, IFRD1, IGF1R, IMPDH2, IRF7, IRS2, ISG20, ITGBL1, ITPR3, KLF5, KLHL21, KYNU, LETMD1, LGR5,
LINC00342, LOC100272216, LOC100499177, LOC399491, LORICRIN, LRPPRC, LY75, MAFF, MAP1LC3B, MEST, MFAP5, MLANA, MLPH, MSLN, MXI1, MYC, MZF1, N4BP2L2, NEAT1, NIBAN1, NOP53, NPC1, NPIPA1, NPIPB3, NT5E,
NUPR1, OGT, PAN2, PARP6, PCK2, PDE4DIP, PIGG, PILRB, PKD1P1, PMEL, POLR1D, PPP1R15A, PTPN2, PTPRM, RAB29, RABGGTB, RBCK1, RIOK3, RNMT, RORA, RPL36, RPS2, RRAGD, RSRP1, SFRP4,
SH3YL1, SKIC3, SLC1A4, SLC3A2, SLC6A15, SNAI2, SNHG32, SPAG9, SPG11, SQSTM1, STK38L, STX1A, SYBU, TAF1D, THBS3, TMC5, TMEM63A, TOM1L1, TPP1, TRIB3, TRPV2, TSC22D1, TTC3, TUG1, TXNL4B,
TYRP1, UFM1, USP34, UTP14A, VEGFA, XBP1, ZNF277, ZNF451, ZNF589

Down-regulated or lower (205):
A2M, ABAT, ACAT2, ACTR2, ADI1, ALDH1A1, ALDH1A2, ALDOC, ANP32E, ANPEP, APOBEC3B, ARHGDIB, ASF1B, ASPM, ATAD2, AURKA, AURKB, BCHE, BIRC5, BUB1, BUB1B, CAST, CCNA2, CCND3, CCNE2,
CD14, CD9, CD93, CD99, CDC20, CDC25A, CDC42, CDC6, CDCA3, CDCA8, CDK1, CDKN2C, CDKN3, CENPA, CENPE, CENPF, CENPN, CEP55, CFI, CLU, CMTM6, CNN3, COL3A1, CSRP2, CTNNAL1,
CTSC, CTSZ, DEFB1, DEPDC1, DHFR, DLGAP5, DTL, E2F8, ECI2, ECM1, ECT2, EFEMP1, EPB41L2, ESPL1, FBXO5, FCGBP, FEN1, FGFR3, FOXM1, GAS2L1, GCLM, GINS1, GINS2, GLIPR1, GPX3,
GRIA2, GSTM3, GTSE1, H2AX, H2AZ2, H4C3, HCLS1, HJURP, HMGB1, HMGB2, HMGB3, HSPA1A, HSPB1, ID1, ID3, IFITM2, IFITM3, IGFBP2, IGFBP5, KANK2, KCTD12, KIF11, KIF14, KIF15, KIF18B,
KIF20A, KIF23, KIF4A, KRT13, KRT18, KRT4, LAPTM5, LBR, LMNB1, LMO2, MAD2L1, MATN2, MCM10, MCM4, MCUB, MEGF9, MELK, MEX3D, MKI67, MMP1, MNDA, MYBL2, NAT1, NCAPG, NCAPG2,
NCAPH, NDC80, NEIL3, NEK2, NES, NR2F2, NUDT1, NUSAP1, OIP5, PBK, PCLAF, PFKFB3, PGAM1, PIMREG, PLAT, PLK1, PLK4, PLOD2, PODXL, POLE2, PPP1R1A, PPP1R3C, PRDX1, PRKACA, PSMA2,
PSRC1, PTTG1, PXDN, RACGAP1, RAD21, RAD51AP1, RAD51C, RBP1, RBX1, REEP1, RFC3, RFC5, RGCC, RGS2, RRM2, S100A4, S100A8, S100A9, SAP30, SELENOT, SERPINA3, SHCBP1, SKP2, SLC16A3, SNRPG,
SPARC, SPARCL1, SPC25, SPRR3, SRGN, STMN1, SUV39H1, TACSTD2, TF, THBS1, TIAM1, TK1, TLR4, TMEM176B, TMPO, TMSB15A, TMT1A, TOP2A, TPX2, TRAPPC3, TRIP13, TUBA4A, TUBB4B, TUBG1, TYMS,
UBE2C, VAMP8, WNT5A, YKT6, ZWINT
